Organism: Homo sapiens
Source: Harmonizome dataset NIBR DRUG-seq U2OS MoA Box Gene Expression Profiles
Set type: drug perturbation
Association: gene-drug perturbation associations by differential expression of gene following drug perturbation
Measurement: gene expression by RNA-seq

Decreased expression (2):
MBD6 AMOTL1

Gene set: BC-56-CP81_0.1uM
Dose=0.1uM, Adefovir Dipivoxil (Novartis, 60871)
Link: https://pubchem.ncbi.nlm.nih.gov/compound/60871
